# CRCGN009_HEPG2_24H:H08

Organism: Homo sapiens
Source: Harmonizome dataset Carcinogenome Chemical Perturbation Carcinogenicity Signatures
Set type: small molecule perturbation
Association: gene-small molecule perturbation associations by differential expression of gene following small molecule perturbation
Measurement: gene expression by L1000 assay

diphenhydramine 20.1 um perturbation at 24 h in HEPG2 (Carcinogenome)

Increased expression (27):
- E2F2 (E2F transcription factor 2)
- ST3GAL5 (ST3 beta-galactoside alpha-2,3-sialyltransferase 5)
- PLS1 (plastin 1)
- MLLT11 (MLLT11 transcription factor 7 cofactor)
- BZW2 (basic leucine zipper and W2 domains 2)
- HLA-DMA (major histocompatibility complex, class II, DM alpha)
- PPARG (peroxisome proliferator activated receptor gamma)
- AMDHD2 (amidohydrolase domain containing 2)
- ABCC5 (ATP binding cassette subfamily C member 5)
- ADGRE5 (adhesion G protein-coupled receptor E5)
- DENND2D (DENN domain containing 2D)
- CARMIL1 (capping protein regulator and myosin 1 linker 1)
- DIPK1A (divergent protein kinase domain 1A)
- MCOLN1 (mucolipin TRP cation channel 1)
- BACE2 (beta-secretase 2)
- LOC122526780 (uncharacterized LOC122526780)
- HLA-DRA (major histocompatibility complex, class II, DR alpha)
- PEX11A (peroxisomal biogenesis factor 11 alpha)
- MBNL1 (muscleblind like splicing regulator 1)
- UBQLN2 (ubiquilin 2)
- NOTCH1 (notch receptor 1)
- MOK (MOK protein kinase)
- TIMM17B (translocase of inner mitochondrial membrane 17B)
- TEX10 (testis expressed 10)
- SFTPB (surfactant protein B)
- EVL (Enah/Vasp-like)
- CORO1A (coronin 1A)

Decreased expression (21):
- UBE3C (ubiquitin protein ligase E3C)
- COG2 (component of oligomeric golgi complex 2)
- OXA1L (OXA1L mitochondrial inner membrane insertase)
- HSD17B11 (hydroxysteroid 17-beta dehydrogenase 11)
- IARS2 (isoleucyl-tRNA synthetase 2, mitochondrial)
- CCNB2 (cyclin B2)
- MAP4K4 (mitogen-activated protein kinase kinase kinase kinase 4)
- CCDC86 (coiled-coil domain containing 86)
- PCNA (proliferating cell nuclear antigen)
- ADI1 (acireductone dioxygenase 1)
- HMGCS1 (3-hydroxy-3-methylglutaryl-CoA synthase 1)
- GTPBP8 (GTP binding protein 8)
- CASP7 (caspase 7)
- LDHD (lactate dehydrogenase D)
- TCERG1 (transcription elongation regulator 1)
- KDM3A (lysine demethylase 3A)
- SNX11 (sorting nexin 11)
- HERPUD1 (homocysteine inducible ER protein with ubiquitin like domain 1)
- TLCD3A (TLC domain containing 3A)
- NVL (nuclear VCP like)
- FUT1 (fucosyltransferase 1 (H blood group))
